# CPC006 SKLU1 6H-wortmannin-10.0

Organism: Homo sapiens
Source: Enrichr library LINCS L1000 Chem Pert
Set type: genes differentially expressed after treatment with a drug or compound
Resource: https://clue.io/

Up-regulated or higher (79):
- ACAN (aggrecan)
- ACAP1 (ArfGAP with coiled-coil, ankyrin repeat and PH domains 1)
- ACOX3 (acyl-CoA oxidase 3, pristanoyl)
- ADGRE5 (adhesion G protein-coupled receptor E5)
- AGK (acylglycerol kinase)
- AGL (amylo-alpha-1,6-glucosidase and 4-alpha-glucanotransferase)
- APBB1 (amyloid beta precursor protein binding family B member 1)
- APMAP (adipocyte plasma membrane associated protein)
- APOE (apolipoprotein E)
- ARF3 (ARF GTPase 3)
- BPESC1 (blepharophimosis, epicanthus inversus and ptosis candidate 1)
- BTBD2 (BTB domain containing 2)
- BTBD3 (BTB domain containing 3)
- CA14 (carbonic anhydrase 14)
- CACNG5 (calcium voltage-gated channel auxiliary subunit gamma 5)
- CARMIL1 (capping protein regulator and myosin 1 linker 1)
- CCDC15 (coiled-coil domain containing 15)
- CCDC22 (CCC complex scaffolding subunit CCDC22)
- CCDC25 (coiled-coil domain containing 25)
- CCDC81 (coiled-coil domain containing 81)
- CCHCR1 (coiled-coil alpha-helical rod protein 1)
- CD28 (CD28 molecule)
- CDADC1 (cytidine and dCMP deaminase domain containing 1)
- CDC14B (cell division cycle 14B)
- CDH17 (cadherin 17)
- CENPS (centromere protein S)
- CEP72 (centrosomal protein 72)
- CNOT6 (CCR4-NOT transcription complex subunit 6)
- COL1A1 (collagen type I alpha 1 chain)
- COPZ2 (coat protein complex I subunit zeta 2)
- CORT (cortistatin)
- CSNK2A1 (casein kinase 2 alpha 1)
- CSTF2 (cleavage stimulation factor subunit 2)
- CTRB2 (chymotrypsinogen B2)
- DLEC1 (DLEC1 cilia and flagella associated protein)
- DMWD (DM1 locus, WD repeat containing)
- DNMT3L (DNA methyltransferase 3 like)
- DYRK2 (dual specificity tyrosine phosphorylation regulated kinase 2)
- E2F2 (E2F transcription factor 2)
- EIF5B (eukaryotic translation initiation factor 5B)
- ELAC2 (elaC ribonuclease Z 2)
- ELAVL1 (ELAV like RNA binding protein 1)
- ENPP1 (ectonucleotide pyrophosphatase/phosphodiesterase 1)
- EPHA3 (EPH receptor A3)
- ERG (ETS transcription factor ERG)
- FERRY3 (FERRY endosomal RAB5 effector complex subunit 3)
- GAPDH (glyceraldehyde-3-phosphate dehydrogenase)
- GLP2R (glucagon like peptide 2 receptor)
- GLUL (glutamate-ammonia ligase)
- HDGFL3 (HDGF like 3)
- HLA-DRA (major histocompatibility complex, class II, DR alpha)
- HSD17B11 (hydroxysteroid 17-beta dehydrogenase 11)
- IL13RA1 (interleukin 13 receptor subunit alpha 1)
- IL17RC (interleukin 17 receptor C)
- LASP1 (LIM and SH3 protein 1)
- LMO4 (LIM domain only 4)
- LSM14A (LSM14A mRNA processing body assembly factor)
- MAP4 (microtubule associated protein 4)
- MTCL1 (microtubule crosslinking factor 1)
- NIPSNAP1 (nipsnap homolog 1)
- NOSIP (nitric oxide synthase interacting protein)
- NR3C1 (nuclear receptor subfamily 3 group C member 1)
- PAX8 (paired box 8)
- PTK2B (protein tyrosine kinase 2 beta)
- PTPN12 (protein tyrosine phosphatase non-receptor type 12)
- PUM2 (pumilio RNA binding family member 2)
- RBKS (ribokinase)
- RBM12B (RNA binding motif protein 12B)
- REG1CP (regenerating family member 1 gamma, pseudogene)
- SLC14A2 (solute carrier family 14 member 2)
- SORBS3 (sorbin and SH3 domain containing 3)
- SPDEF (SAM pointed domain containing ETS transcription factor)
- TMEM109 (transmembrane protein 109)
- TMEM230 (transmembrane protein 230)
- TRIM13 (tripartite motif containing 13)
- UBR5 (ubiquitin protein ligase E3 component n-recognin 5)
- ZNF355P (zinc finger protein 355, pseudogene)
- ZNF821 (zinc finger protein 821)
- ZNF83 (zinc finger protein 83)

Down-regulated or lower (92):
- ABCE1 (ATP binding cassette subfamily E member 1)
- ACO2 (aconitase 2)
- ACTL7A (actin like 7A)
- ADAM17 (ADAM metallopeptidase domain 17)
- ADD3 (adducin 3)
- AGER (advanced glycosylation end-product specific receptor)
- AGTR2 (angiotensin II receptor type 2)
- ALDH6A1 (aldehyde dehydrogenase 6 family member A1)
- ALDH9A1 (aldehyde dehydrogenase 9 family member A1)
- ALDOA (aldolase, fructose-bisphosphate A)
- ALOX5AP (arachidonate 5-lipoxygenase activating protein)
- ANAPC5 (anaphase promoting complex subunit 5)
- ARL1 (ARF like GTPase 1)
- ARSL (arylsulfatase L)
- ART3 (ADP-ribosyltransferase 3 (inactive))
- ASS1 (argininosuccinate synthase 1)
- ATG12 (autophagy related 12)
- ATP2A3 (ATPase sarcoplasmic/endoplasmic reticulum Ca2+ transporting 3)
- ATP6V1D (ATPase H+ transporting V1 subunit D)
- AURKA (aurora kinase A)
- BAMBI (BMP and activin membrane bound inhibitor)
- BTBD7 (BTB domain containing 7)
- BZW1 (basic leucine zipper and W2 domains 1)
- CCL5 (C-C motif chemokine ligand 5)
- CCNF (cyclin F)
- CD93 (CD93 molecule)
- CDKN1A (cyclin dependent kinase inhibitor 1A)
- CERS2 (ceramide synthase 2)
- CES1P1 (carboxylesterase 1 pseudogene 1)
- CFLAR (CASP8 and FADD like apoptosis regulator)
- CHRD (chordin)
- CIB2 (calcium and integrin binding family member 2)
- CLDN11 (claudin 11)
- CLEC1B (C-type lectin domain family 1 member B)
- CNOT4 (CCR4-NOT transcription complex subunit 4)
- COPB2 (coat protein complex I subunit beta 2)
- COPS8 (COP9 signalosome subunit 8)
- CRB1 (crumbs cell polarity complex component 1)
- CSGALNACT2 (chondroitin sulfate N-acetylgalactosaminyltransferase 2)
- CYP2R1 (cytochrome P450 family 2 subfamily R member 1)
- DCAF8 (DDB1 and CUL4 associated factor 8)
- DLK2 (delta like non-canonical Notch ligand 2)
- DTYMK (deoxythymidylate kinase)
- EPX (eosinophil peroxidase)
- ETF1 (eukaryotic translation termination factor 1)
- FBXW4P1 (F-box and WD repeat domain containing 4 pseudogene 1)
- FRS3 (fibroblast growth factor receptor substrate 3)
- GATA3 (GATA binding protein 3)
- GFI1B (growth factor independent 1B transcriptional repressor)
- GRIA3 (glutamate ionotropic receptor AMPA type subunit 3)
- GUF1 (GTP binding elongation factor GUF1)
- GYG2 (glycogenin 2)
- HAP1 (huntingtin associated protein 1)
- HFE (homeostatic iron regulator)
- HUS1 (HUS1 checkpoint clamp component)
- IFRD2 (interferon related developmental regulator 2)
- IFT81 (intraflagellar transport 81)
- IGFBP1 (insulin like growth factor binding protein 1)
- IL12A (interleukin 12A)
- IPO13 (importin 13)
- ISYNA1 (inositol-3-phosphate synthase 1)
- ITCH (itchy E3 ubiquitin protein ligase)
- ITGB5 (integrin subunit beta 5)
- KDELR2 (KDEL endoplasmic reticulum protein retention receptor 2)
- KIAA0509
- LDAH (lipid droplet associated hydrolase)
- LDHC (lactate dehydrogenase C)
- MLLT11 (MLLT11 transcription factor 7 cofactor)
- MPP3 (MAGUK p55 scaffold protein 3)
- OXCT1 (3-oxoacid CoA-transferase 1)
- PCLAF (PCNA clamp associated factor)
- PDE4DIP (phosphodiesterase 4D interacting protein)
- PIMREG (PICALM interacting mitotic regulator)
- PPP1CA (protein phosphatase 1 catalytic subunit alpha)
- PPP2R5D (protein phosphatase 2 regulatory subunit B'delta)
- PRKACA (protein kinase cAMP-activated catalytic subunit alpha)
- PTK2B (protein tyrosine kinase 2 beta)
- PVR (PVR cell adhesion molecule)
- SERPINA6 (serpin family A member 6)
- SLC1A4 (solute carrier family 1 member 4)
- TIMM9 (translocase of inner mitochondrial membrane 9)
- TJP1 (tight junction protein 1)
- TMEM258 (transmembrane protein 258)
- ULK2 (unc-51 like autophagy activating kinase 2)
- ZNF132 (zinc finger protein 132)
- ZNF783 (zinc finger protein 783)
- ZNF79 (zinc finger protein 79)
- ZNHIT2 (zinc finger HIT-type containing 2)
- ZNHIT3 (zinc finger HIT-type containing 3)
- ZNHIT6 (zinc finger HIT-type containing 6)
- ZSCAN18 (zinc finger and SCAN domain containing 18)
- ZSCAN2 (zinc finger and SCAN domain containing 2)
